# Circult Differentiating Positive Associations GSE66345 1

Organism: Mus musculus
Source: Enrichr library RNAseq Automatic GEO Signatures Mouse
Set type: genes differentially expressed between conditions of a GEO RNA-seq study

Up-regulated or higher (250):
1600029O15Rik, Aak1, Abca7, AC149090.1, Adamts2, Adgra1, Adh5, Adora1, Aip, Akap19, Amph, Angpt1, Ankrd16, Ankrd33b, Ankrd34b, Ankrd34c, Ap2m1, Apba2, App, Arfgef3, Arhgef6, Astn2, Atp1a3, BC030500, Bmp2,
C1ql3, Ca2, Cacna1g, Cand1, Capn5, Cbln4, Ccar2, Ccdc85a, Ccni, Ccnt1, Cdh8, Cep131, Chd3, Chkb, Chrm2, Clcn2, Clpb, Clstn2, Cmtm6, Cnnm1, Cnrip1, Cntn4, Cntnap4, Cpe, Cpne2,
Csnk2a2, Cux2, Dazap1, Ddo, Dis3l2, Dlat, Dlc1, Dmxl2, Dnah9, Dnajc6, Dnm1, Dnm3, Dock4, Dpysl5, Dtx4, Dync1i1, Dync2i1, Eea1, Eif2b3, Elavl4, Eno1, Enox1, Epha5, Erbb4, Ercc3,
Etv1, Fahd1, Fezf2, Fgf11, Fgl2, Flrt2, Focad, Fosl2, Foxo1, Fzd8, Fzr1, Galnt14, Galntl6, Gdf11, Ggact, Gm10220, Gm5067, Gm7347, Gnao1, Gng2, Gpi1, Gpr12, Gprasp3, Hapln4, Hectd4,
Hfe, Hivep2, Hspa4l, Hycc2, Il6st, Insyn2a, Kcnab2, Kcnd2, Kcnn2, Kcnq5, Kctd18, Kdm4a, Lancl1, Lancl2, Ldb2, Lonrf1, Lrp1b, Lrrc4c, Lrrc8b, Lrrn3, Lsamp, Luzp1, Lynx1, Lypd1, Man1a,
Map4k3, Matk, Mcc, Me3, Mecp2, Mndal, Nalcn, Nanp, Necab1, Neo1, Neurod6, Noct, Npas2, Npsr1, Nr2f2, Nr4a3, Nsdhl, Nsf, Nt5c, Nt5c2, Nup98, Opcml, Osbp, Parp8, Parva,
Pcdh10, Pcdh17, Pcdh18, Pcdhb13, Pde6d, Pef1, Pex10, Pex12, Plcb4, Pld5, Plekhh2, Pls3, Plxna4, Pou6f2, Ppil6, Ppm1l, Prc1, Prdm8, Prkcg, Prr3, Pter, Ptprc, Ptprn2, Rab6a, Rabggtb,
Rasgrp1, Rbm45, Rcc1l, Reck, Rgs12, Rgs19, Rimbp2, Rnps1, Rragc, Rrbp1, Rreb1, Rrs1, Rtn1, Rwdd2a, Sema3d, Serpina3g, Sgk1, Sh3bgrl2, Sin3a, Slc17a6, Slc6a8, Slc6a9, Slc7a8, Slc9b2, Smn1,
Smoc1, Snapc2, Sobp, Spata7, Speer4a1, Speer4a2, St7, Suox, Suv39h2, Syndig1, Syt1, Syt4, Tcf4, Tead1, Tenm2, Terf2ip, Tgfa, Thsd4, Tmcc1, Tmeff2, Tmem126a, Tmem163, Tmem17, Tmem178, Tnr,
Trib1, Trim26, Trpc4, Tsc22d2, Tshz1, Tspan5, Tuba1b, Unc13b, Unc80, Utp11, Vsnl1, Wls, Wscd1, Xiap, Xtbd1, Ywhaq, Zc3h15, Zfp157, Zfp318, Zfp57, Zfp719, Zfp972, Zfpm2, Zik1, Zswim5

Down-regulated or lower (250):
1700025G04Rik, Abcb6, Abcg4, Ackr1, Actn3, Adat1, Adcyap1r1, Adgra2, Adipor1, Adk, Aldh3b2, Alkbh4, Amot, Ankrd27, Ano3, Ap1s2, Arhgap44, Arhgef3, Arid3a, Armcx6, Arpc4, Atn1, Atp2b4, B3galnt2, Baiap2,
Banf1, BC024978, Bcl2l2, Bend4, Bex4, Bhlhe40, Cacna2d1, Camk2g, Camk2n1, Cbfb, Ccnjl, Cd160, Cdc23, Cdc25a, Cdk6, Cep170b, Cfap54, Chmp2a, Chst15, CK137956, Clca3a1, Clec14a, Cln5, Clxn, Cntnap5a,
Col23a1, Cpne8, Cxcl12, Dab1, Hrh2, Dhx34, Dnah5, Dock3, Drc1, Dusp18, Dusp26, E2f3, Ece2, Efcab6, Ehd1, Elk4, Elovl5, Enpp2, Epb41l4b, Erbin, Exph5, Extl2, Eya1, F2rl2, Fabp7,
Fam163b, Fam184b, Farp2, Fbxo10, Fbxw11, Fbxw4, Filip1, Flrt1, Foxk1, Foxn3, Foxo3, Fpgs, Frzb, Gabrd, Gas2l1, Gemin4, Glt28d2, Gm13889, Gm14419, Gm3002, Gnal, Gpc4, H2-DMa, H2ac19, H3c6,
Hes1, Hexb, Hif1an, Homer2, Hrk, Hs6st2, Hs6st3, Id4, Ift38, Itga4, Itgav, Kcnh5, Elk3, Kctd1, Kctd12, Kit, Klf12, Lamc1, Lamc2, Lcp2, Lhfpl2, Lin7a, Lins1, Lonp1, Lrrc2,
Lrtm2, Man1a2, Map3k11, Mapk1ip1l, Mettl21c, Mfap3, Mfsd2a, Mgat5b, Mgp, Mid1ip1, Mkrn2, Mmd2, Mpped2, Muc15, Ndst3, Nectin1, Nek10, Net1, Nfatc3, Nfkbiz, Npr3, Nptx1, Nrxn2, Ntm, Ntsr1,
Nuak1, Nudt6, Nup188, Nup62, Nwd2, Oprm1, Osbpl1a, Oscar, Pag1, Parvg, Pcdh7, Pcdhgc5, Pdp1, Peli2, Penk, Pex39, Pgam2, Phc1, Phtf2, Pid1, Pkia, Plk5, Plscr4, Pnma8a, Podxl,
Poll, Pou3f3, Prex1, Prps1l3, Ptk7, Pxdc1, Rasl10a, Rbfox1, Rcan2, Reln, Retn, Rfx3, Rhobtb2, Rinl, Rnd2, Rnf207, Rnf213, Rps5, Rps6ka5, Rsbn1l, Rtn4rl1, Satb2, Scn3b, Scn5a, Scrt2,
Sla, Serpine2, Sestd1, Sez6, Shisal2b, Siah1a, Siral2, Slc16a10, Slc9a9, Slitrk2, Smim30, Snx25, Socs2, Sowaha, Sphkap, Spred1, Stk26, Strip2, Tbrg1, Timm17b, Tle3, Tm9sf3, Tmed1, Tmem132d, Tmem132e,
Tmem196, Tmem74b, Top3b, Tor3a, Trhr, Trim59, Trp53i11, Twist2, Unc5d, Utrn, Vat1, Vat1l, Vkorc1, Wasf3, Wdr3, Zc4h2, Zdhhc22, Zfp125, Zfp459, Zfp512, Zfp582, Zfp771, Zfp784, Zfp873, Zscan22

Study: GSE66345
